BA-64-PX65_0.1uM
Homo sapiens, Harmonizome dataset NIBR DRUG-seq U2OS MoA Box Gene Expression Profiles

Dose=0.1uM, Carnosine (Novartis, 439224)

Link: https://pubchem.ncbi.nlm.nih.gov/compound/439224
Set type: drug perturbation
Association: gene-drug perturbation associations by differential expression of gene following drug perturbation
Measurement: gene expression by RNA-seq

Increased expression (43):
- RPS14 (ribosomal protein S14)
- RPL38 (ribosomal protein L38)
- FAU (FAU ubiquitin like and ribosomal protein S30 fusion)
- RPLP2 (ribosomal protein lateral stalk subunit P2)
- RPS29 (ribosomal protein S29)
- CCT7 (chaperonin containing TCP1 subunit 7)
- RPS27A (ribosomal protein S27a)
- UQCR11 (ubiquinol-cytochrome c reductase, complex III subunit XI)
- RPS27 (ribosomal protein S27)
- PSMB4 (proteasome 20S subunit beta 4)
- RPS21 (ribosomal protein S21)
- ROMO1 (reactive oxygen species modulator 1)
- UBC (ubiquitin C)
- PSMB6 (proteasome 20S subunit beta 6)
- NDUFA11 (NADH:ubiquinone oxidoreductase subunit A11)
- BLVRB (biliverdin reductase B)
- MYL12B (myosin light chain 12B)
- RPS3 (ribosomal protein S3)
- RPL37 (ribosomal protein L37)
- RPL37A (ribosomal protein L37a)
- RPS15 (ribosomal protein S15)
- RPS10 (ribosomal protein S10)
- ATOX1 (antioxidant 1 copper chaperone)
- RPL31 (ribosomal protein L31)
- RPS23 (ribosomal protein S23)
- RPL35A (ribosomal protein L35a)
- PRDX5 (peroxiredoxin 5)
- MRPL52 (mitochondrial ribosomal protein L52)
- MRPL14 (mitochondrial ribosomal protein L14)
- MRPL13 (mitochondrial ribosomal protein L13)
- GSTP1 (glutathione S-transferase pi 1)
- NDUFA13 (NADH:ubiquinone oxidoreductase subunit A13)
- MLF2 (myeloid leukemia factor 2)
- PSMB3 (proteasome 20S subunit beta 3)
- UQCR10 (ubiquinol-cytochrome c reductase, complex III subunit X)
- CHURC1-FNTB (CHURC1-FNTB readthrough)
- BOLA2B (bolA family member 2B)
- LGALS1 (galectin 1)
- NME1 (NME/NM23 nucleoside diphosphate kinase 1)
- NDUFA9 (NADH:ubiquinone oxidoreductase subunit A9)
- COX5B (cytochrome c oxidase subunit 5B)
- MRPL33 (mitochondrial ribosomal protein L33)
- ATP5F1E (ATP synthase F1 subunit epsilon)

Decreased expression (17):
PKM, DHRS2, MYL6, PMEPA1, MCM3, LAMB3, ELAC2, TLN1, HNRNPA2B1, PPM1G, RAB43, CHD4, POTEF, POC1A, PPP2R1A, ACTN1, CHERP
